# STK17A knockdown 96h A549

Organism: Homo sapiens
Source: Enrichr library L1000 Kinase and GPCR Perturbations
Set type: genes differentially expressed after knockdown, knockout, mutation or overexpression of the named gene
Resource: https://clue.io/

Up-regulated or higher (300):
AAK1, ABCA11P, ACSBG1, ACSL6, ACTR2, ADAM22, ADARB2, ADD2, ADPRH, ADRA1A, AFF2, APC, APLP2, ARSB, ASMTL-AS1, ASTE1, ASTN1, ATF7IP2, ATOH1, ATP2C2, B3GNT1, B4GALT1, BCAP29, BEGAIN, BMP1,
BRIP1, BTNL3, CADPS, CCDC85B, CCL27, CCNK, CCNT1, CD44, CDHR5, CDK13, CDK2, CDK5R2, CDKL5, CDKN2C, CENPO, CGGBP1, CHD7, CISD1, CLTC, CLTCL1, CMKLR2, CORIN, CORO2B, CPLANE2, CPSF4,
CREBBP, CRHR1, CRYBA2, CTSL, CXCR4, CYP19A1, CYP2A7P1, CYRIB, DAB1, DDR1-DT, DNASE1L2, DOCK5, DOK3, DOT1L, DPY19L1P1, DRC8, DRG2, E2F4, EDN1, EFNA2, EGF, EIF4G2, EIF5A2, ELF4, EMC1,
EPM2A, EPS15L1, ETV3, EVI5, EXTL3, FAM224A, FBXO42, FLJ13224, FOXB1, FOXD2, FOXD3, GABRG3, GBX1, GDNF, GJA9, GNL3LP1, GOLGA8G, GPLD1, GPR75, GRIA1, H2AC4, H2BC15, H2BC17, H2BC3, H3-4,
H3C1, H3C8, H4C2, HCN4, HERC2P3, HES2, HNF4A, HNRNPD, HNRNPU, HRH2, HS2ST1, HS3ST3B1, HSD3B1, HTR4, ID2B, IFNA2, IGH, IKZF1, IL33R, IQCH, IST1, ITFG2, KCNA2, KCNK7, KEL,
KIAA1549L, KIAA1661, KIR3DL3, KLHL18, KLHL35, KLRA1P, KPLCE, KRT35, KRT38, KRT85, KRTAP1-1, KRTAP4-7, KRTAP9-9, LAMA2, LATS1, LCE2B, LEPR, LGI1, LHCGR, LINC00312, LLPH, LPCAT3, LRRC3, MAFG, MAGOH,
MAP3K7, MAPK9, MASP2, MAST2, MATN3, MBNL1, MCFD2, MCPH1, MECP2, MED31, MLL4, MMP27, MSI1, MUSK, MYEF2, MYH15, MYL9, MYO1B, N4BP2L1, NCOA1, NDOR1, NDST1, NDUFA10, NENF, NEUROG3,
NFATC3, NOS2, NPY2R, NUDC, NUDT7, NUP188, NYX, OCLM, P2RX3, P2RY1, PAFAH1B2, PCSK6, PCYT1B, PDE1B, PDPN, PDPR, PDZD7, PHF14, PHF24, PHLPP1, PKLR, PMS2P4, POLG, PPP4R4, PPP5C,
PRDM2, PRKAA1, PSG7, PTGER1, PTPN21, PUM1, PVT1, PYGO1, RAB3GAP2, RAB9BP1, RAC1, RAD52, RASAL2, RBM26, RFPL1S, RFX1, RLBP1, RNF170, RNF39, RNFT1, RO60, ROCK2, RPL37, RPS2, SCARB1,
SCNM1, SEMA3D, SENP5, SHISAL1, SKIL, SLC10A3, SLC1A2, SLC25A4, SLC25A42, SLC6A2, SLC9A6, SMAD5-AS1, SP2, SPATA1, SPR, SRRT, SRSF4, STAM2, STEEP1, STRN, SUV39H2, TACO1, TAF13, TCHH, TEDAR,
TEDC2, TEK, TEX15, THOC2, TLX3, TMEM115, TMEM209, TMLHE, TNFSF11, TOP3A, TRAV8-3, TRBV10-2, TRHR, TRPC3, TRPC5, TRPM1, TSC22D4, TSHZ2, TTPAL, UBE3A, ULBP1, USP9X, UTS2, VPS37A, VWA7,
WBP4, WNT2B, XYLB, ZBTB33, ZCCHC14, ZFP36L1, ZMAT4, ZNF155, ZNF224, ZNF225, ZNF273, ZNF343, ZNF362, ZNF391, ZNF44, ZNF460, ZNF471, ZNF484, ZNF549, ZNF576, ZNF614, ZNF771, ZNF780B, ZNF81, ZSCAN32

Down-regulated or lower (300):
TRAP1, KIAA0753, F2RL2, ADAM18, SHCBP1L, RPS27, CCDC33, CSNK1G1, SRCAP, PAOX, SLCO5A1, RHBDD3, KBTBD4, MAPK4, IL17A, ANP32CP, PLA2G3, RPL41, THRA, BRDT, SBF1, LOC400084, ONECUT1, SSX7, GNAT1,
PPARD, FAM76A, DIDO1, OPRD1, H4C6, NDUFAF5, RPL27, SLC35A2, PRM2, RPL9, GNG13, ABCC8, PHLDB1, TRIM3, COMMD3, DKFZP434A062, MED18, HR44, IFNA5, ARHGAP28, TYMS, PCDHGB6, USP49, RGS12, NF1,
MYCBP, RBMY2FP, DNAAF8, PRSS1, CHRNB3, LINC01565, SCAPER, TPT1, RPE65, DCAF15, POLR3F, RPS4X, BTN2A3P, LOC57399, CAMSAP1, THPO, ADCY10, KCNA4, NOL12, IFNA4, GRM1, LZTS1, RSPH6A, INSL6, CFAP74,
VIPR2, KCNC4, GOLGA2P5, LPAL2, CIB2, RPS12, PCIF1, LIPC, PMS2P3, MRPS16, NACA2, CST8, BTG4, SPACA1, ATAD3A, CRHR2, MTMR8, PREX2, FOXE3, GABRQ, PIP5K1C, RPS3A, SYNGR1, TSSK2, ART1,
GSG1, CLCN5, CRNKL1, KLHDC2, TULP2, PRM1, FFAR2, ESR1, NUP214, TP53TG5, BTRC, SSX3, H2AP, RAD51, RPS23, HSF4, AMELY, MIR600HG, IL12A, SPAM1, TNP2, ATP1B4, ADAM5, SLC25A30, TDRD1,
TSBP1, RPS10, CCNB1, MBOAT7, SOCS7, CYCS, CRYBA4, IL1RN, RAPGEF3, SPINT3, PSPN, OR7E24, CABP2, CDCA8, AURKA, TEX41, HTR6, PSORS1C1, GTPBP10, PGK2, TBX5, TSKS, GUCY1B2, CCT8, SSTR1,
FSHR, IL3, FRS3, PCBD1, FAM182B, RAE1, IL2, MORC1, CRX, RPS19, HTR5A, PLA2G6, LOC80054, PSME2, TEX28, NXT1, PCDHB8, OR2W1, DMC1, RBMXL2, SIRT5, GAS8-AS1, RFC1, OSGIN2, CASS4,
KMT2D, RPS29, SMNDC1, FAM66D, GLRA1, RPL30, PDE11A, SLTM, KNTC1, PDS5A, ASB4, RTF2, ARHGEF16, KCNC3, CHRND, ADGRE3, HIF1AN, ALG12, SLC25A31, RABL6, RPL39, RPLP0, PFN1, RBM19, MVB12B,
RECQL5, NR2E3, KRT76, AMBP, PDHA2, PAXIP1, ZNHIT3, RPL7, IFNA14, TNFRSF21, OR7C1, ZNF280B, IMPG2, CYLC1, TIMELESS, ASIC3, PDC, FIS1, RPL7A, KDM4D, HTR7P1, SOX30, FBXO22, UBXN6, NT5M,
PRPS1L1, OR5I1, NIN, USP27X, DUSP21, CFL1, IRGC, ACTL7B, RPS18, EEF1A1, AKAP4, CAMKK2, OCEL1, COX10, GUCA1B, WSCD2, ACRV1, KLF8, CACNG5, PAX4, AMBN, ADGB, NFKBIB, TRPC7, KRT37,
ARMCX4, ABCB8, EEF1G, STAMBPL1, HEYL, NKX6-1, CHRM2, COLEC10, RPL32, DAZAP1, RAP2B, AARSD1, ARL4D, PDGFB, RPL19, BECN1, P2RX2, FOXN3-AS2, CINP, ACTR5, RPL21, KCNV2, TFDP3, RSU1, KCNH1,
TAOK2, KRT36, RPGRIP1, GHRH, OR12D3, TNP1, PWP2, TBX6, RNF32, PRKAG2, QPCTL, CHRNA4, FRMD4B, PIWIL1, LINC00588, CTAGE11P, RPS6, RPSA, PLSCR2, CLMN, F2RL3, DDX4, IL22, BMP5, CCDC70
